ABT-737
Homo sapiens, Enrichr library Proteomics Drug Atlas 2023

Set type: proteins whose abundance changes after treatment with a compound
Resource: https://www.nature.com/articles/s41587-022-01539-0

Up-regulated or higher (145):
AKT1S1, ALG3, ALMS1, ARFGAP3, ARHGAP19, ATF6, ATF6B, BANF1, BCAS2, BOLA1, BRIP1, C7, CA13, CADPS, CADPS2, CCDC170, CCN3, CCNF, CDC25B, CDC26, CDR2, CENPH, CHCHD4, CHPF, CIB1,
CIZ1, COA4, COX5A, CRCP, CREB3L2, CSTF2, CTNNAL1, DAPK2, DGCR2, DIAPH3, DNAH9, DNAJB9, DPY30, DUOX1, E2F2, E2F8, ERH, ESCO2, ESRP1, EXO1, EXT2, FAM171A2, FAM3C, FBXO5, FICD,
FKBP14, FNDC3B, FOXP1, FUBP1, GALK2, GLRX, GLT8D1, GMPPA, GREB1, H3C1, HELLS, HID1, HMGCR, HNF4A, HNRNPA1, HOXA10, HYPK, JAG1, JPT1, KATNBL1, KIAA0586, KIZ, KMT2E, KMT5C, LMAN1,
LOXL2, MAGT1, MANF, MAPKBP1, MARCKS, MCL1, MED29, MELK, METTL25, MPZL2, MUTYH, MXRA7, NDE1, NEIL3, NENF, NIN, NOVA2, NR4A1, NUCB2, PABPC1, PCLAF, PCSK9, PDIA4, PFDN5, PFDN6,
PGM3, PJA2, PMF1, POGLUT3, PRELID1, PXDN, RAD51AP1, RBM20, RPE, RPGR, RPL26, RPLP1, RPLP2, RPP25, RRM2, SEC11C, SEC24D, SEC61A1, SEPTIN4, SERPINC1, SGK3, SHANK3, SLC38A10, SOX4, SPC24,
SPC25, SPINT2, STK17B, SYTL3, TCHP, TIMM8B, TIMM9, TMEM214, TMEM260, TMEM39A, TNFRSF6B, TOX2, UBL7, UNC80, USP1, USP53, ZBTB9, ZCCHC24, ZNF174, ZNF544

Down-regulated or lower (141):
- TRIB3 (tribbles pseudokinase 3)
- SLC17A5 (solute carrier family 17 member 5)
- TMEM64 (transmembrane protein 64)
- SMIM19 (small integral membrane protein 19)
- DCBLD1 (discoidin, CUB and LCCL domain containing 1)
- MCTP2 (multiple C2 and transmembrane domain containing 2)
- PHLDA3 (pleckstrin homology like domain family A member 3)
- ADCY7 (adenylate cyclase 7)
- ZNF282 (zinc finger protein 282)
- TMEM63B (transmembrane protein 63B)
- ATP6V0D1 (ATPase H+ transporting V0 subunit d1)
- TP53I3 (tumor protein p53 inducible protein 3)
- CYP51A1 (cytochrome P450 family 51 subfamily A member 1)
- CLCN2 (chloride voltage-gated channel 2)
- RUNX2 (RUNX family transcription factor 2)
- WDSUB1 (WD repeat, sterile alpha motif and U-box domain containing 1)
- IKBKG (inhibitor of nuclear factor kappa B kinase regulatory subunit gamma)
- LYSMD1 (LysM domain containing 1)
- HEATR5A (HEAT repeat containing 5A)
- FN1 (fibronectin 1)
- SLC39A4 (solute carrier family 39 member 4)
- ZCCHC10 (zinc finger CCHC-type containing 10)
- FGFR1 (fibroblast growth factor receptor 1)
- ICAM1 (intercellular adhesion molecule 1)
- FBXL8 (F-box and leucine rich repeat protein 8)
- SARAF (store-operated calcium entry associated regulatory factor)
- ZC3H12C (zinc finger CCCH-type containing 12C)
- PML (PML nuclear body scaffold)
- DNAJB14 (DnaJ heat shock protein family (Hsp40) member B14)
- MFAP3 (microfibril associated protein 3)
- CREG1 (cellular repressor of E1A stimulated genes 1)
- RNF7 (ring finger protein 7)
- SLC27A3 (solute carrier family 27 member 3)
- HIKESHI (heat shock protein nuclear import factor hikeshi)
- BAD (BCL2 associated agonist of cell death)
- ZNF175 (zinc finger protein 175)
- RBM42 (RNA binding motif protein 42)
- CLSTN3 (calsyntenin 3)
- TP53 (tumor protein p53)
- CASP9 (caspase 9)
- PLSCR3 (phospholipid scramblase 3)
- FOSB (FosB proto-oncogene, AP-1 transcription factor subunit)
- GLT8D2 (glycosyltransferase 8 domain containing 2)
- ENPP4 (ectonucleotide pyrophosphatase/phosphodiesterase 4)
- KSR2 (kinase suppressor of ras 2)
- MED22 (mediator complex subunit 22)
- MEGF8 (multiple EGF like domains 8)
- SNX15 (sorting nexin 15)
- FTL (ferritin light chain)
- NCOA4 (nuclear receptor coactivator 4)
- ERCC6 (ERCC excision repair 6, chromatin remodeling factor)
- COL11A1 (collagen type XI alpha 1 chain)
- IER2 (immediate early response 2)
- SLC6A8 (solute carrier family 6 member 8)
- CHID1 (chitinase domain containing 1)
- BCAM (basal cell adhesion molecule (Lutheran blood group))
- PLIN2 (perilipin 2)
- IREB2 (iron responsive element binding protein 2)
- MCF2L (MCF.2 cell line derived transforming sequence like)
- PRG4 (proteoglycan 4)
- SMIM12 (small integral membrane protein 12)
- EGFL7 (EGF like domain multiple 7)
- HMOX1 (heme oxygenase 1)
- POLH (DNA polymerase eta)
- UBTD1 (ubiquitin domain containing 1)
- TRIM9 (tripartite motif containing 9)
- SYT17 (synaptotagmin 17)
- KMT2B (lysine methyltransferase 2B)
- CCDC73 (coiled-coil domain containing 73)
- HSPA8 (heat shock protein family A (Hsp70) member 8)
- PRKRIP1 (PRKR interacting protein 1)
- FGFR4 (fibroblast growth factor receptor 4)
- NR1D2 (nuclear receptor subfamily 1 group D member 2)
- ZNF776 (zinc finger protein 776)
- IQCE (IQ motif containing E)
- FBRS (fibrosin)
- CYB5D2 (cytochrome b5 domain containing 2)
- PLOD2 (procollagen-lysine,2-oxoglutarate 5-dioxygenase 2)
- TMEM222 (transmembrane protein 222)
- ZBTB44 (zinc finger and BTB domain containing 44)
- CCND1 (cyclin D1)
- ATP5IF1 (ATP synthase inhibitory factor subunit 1)
- RAD51B (RAD51 paralog B)
- VGF (VGF nerve growth factor inducible)
- DNLZ (DNL-type zinc finger)
- RCAN3 (regulator of calcineurin 3)
- DEDD (death effector domain containing)
- KPTN (kaptin, actin binding protein)
- STIM2 (stromal interaction molecule 2)
- FAM241B (family with sequence similarity 241 member B)
- MTX3 (metaxin 3)
- PIP (prolactin induced protein)
- CDKN1A (cyclin dependent kinase inhibitor 1A)
- DIPK1B (divergent protein kinase domain 1B)
- CEP112 (centrosomal protein 112)
- SMURF1 (SMAD specific E3 ubiquitin protein ligase 1)
- GOSR2 (golgi SNAP receptor complex member 2)
- TENT5A (terminal nucleotidyltransferase 5A)
- P4HA1 (prolyl 4-hydroxylase subunit alpha 1)
- CDPF1 (cysteine rich DPF motif domain containing 1)
- SESN1 (sestrin 1)
- CYP4V2 (cytochrome P450 family 4 subfamily V member 2)
- TDG (thymine DNA glycosylase)
- RBM3 (RNA binding motif protein 3)
- AMACR (alpha-methylacyl-CoA racemase)
- CCND3 (cyclin D3)
- RNF19A (ring finger protein 19A, RBR E3 ubiquitin protein ligase)
- FGFBP1 (fibroblast growth factor binding protein 1)
- HBA1 (hemoglobin subunit alpha 1)
- HSPG2 (heparan sulfate proteoglycan 2)
- FDFT1 (farnesyl-diphosphate farnesyltransferase 1)
- TNFRSF10B (TNF receptor superfamily member 10b)
- TSSC4 (tumor suppressing subtransferable candidate 4)
- SLC43A2 (solute carrier family 43 member 2)
- DHRS1 (dehydrogenase/reductase 1)
- RNF115 (ring finger protein 115)
- TMEM208 (transmembrane protein 208)
- GCH1 (GTP cyclohydrolase 1)
- CRTC3 (CREB regulated transcription coactivator 3)
- ZFP36L1 (ZFP36 like 1 zinc finger CCCH-type)
- ITGB1 (integrin subunit beta 1)
- DNAJB12 (DnaJ heat shock protein family (Hsp40) member B12)
- APOBEC3G (apolipoprotein B mRNA editing enzyme catalytic subunit 3G)
- SLC61A1 (solute carrier family 61 member 1)
- CLCN3 (Cl-/H+ antiporter 3)
- BHLHE40 (basic helix-loop-helix family member e40)
- WSB2 (WD repeat and SOCS box containing 2)
- GALNT5 (polypeptide N-acetylgalactosaminyltransferase 5)
- NPHP4 (nephrocystin 4)
- MFSD6 (major facilitator superfamily domain containing 6)
- KMT2C (lysine methyltransferase 2C)
- BDP1 (BDP1 general transcription factor IIIB subunit)
- FGD1 (FYVE, RhoGEF and PH domain containing 1)
- TMEM165 (transmembrane protein 165)
- ALG14 (ALG14 UDP-N-acetylglucosaminyltransferase subunit)
- MDM2 (MDM2 proto-oncogene)
- SLC2A3 (solute carrier family 2 member 3)
- RARG (retinoic acid receptor gamma)
- ATP6V0C (ATPase H+ transporting V0 subunit c)
- P4HA2 (prolyl 4-hydroxylase subunit alpha 2)
- NAPEPLD (N-acyl phosphatidylethanolamine phospholipase D)
